# CPC014 ASC 24H-stock1s-53863-10.0

Organism: Homo sapiens
Source: Enrichr library LINCS L1000 Chem Pert
Set type: genes differentially expressed after treatment with a drug or compound
Resource: https://clue.io/

Up-regulated or higher (39):
TCFL5, NRCAM, NPM1, HUNK, ZNF132, PSTPIP1, BBS10, NRXN2, CD24, TBC1D16, GLYR1, CBFA2T2, GFAP, GAPDH, RASGRF1, TAPBPL, KRIT1, EI24, BLTP1, HUS1, CHN1, TAOK2, DPF2, UCP3, CLCNKB,
NOX4, IL13RA1, IRS4, IQSEC3, CLN3, NOL3, HK2, INHBE, ADAR, CD81, RGS10, ADAMTS8, BHLHE40, MFSD1

Down-regulated or lower (52):
FBXO11, PPP2R5D, TIMM17B, SNHG32, GABBR1, RECK, BAD, SNCA, PAGR1, HLA-DMA, BCL2L10, KYAT3, FTSJ1, CHRNA4, CHD8, TANC2, BCLAF1, ALDH4A1, ARSL, FAM50A, TP53, CCKBR, ASCC3, CALM1, CMPK1,
GRK3, ALAS1, MUC1, NUP133, PPP2R3C, DDR1, C11orf71, SLC25A16, CPNE3, COL19A1, ID2, SORBS3, PRCP, IKBKB, MVB12B, BCR, PRR5, PIGB, GABRG2, GZMK, COPZ1, DENR, TALDO1, GRN, CD7,
ABCF2, CREB1
